# CRCGN014_HEPG2_24H:M13

Organism: Homo sapiens
Source: Harmonizome dataset Carcinogenome Chemical Perturbation Carcinogenicity Signatures
Set type: small molecule perturbation
Association: gene-small molecule perturbation associations by differential expression of gene following small molecule perturbation
Measurement: gene expression by L1000 assay

ampicillin 34.0 um perturbation at 24 h in HEPG2 (Carcinogenome)

Increased expression (47):
- ABCC5 (ATP binding cassette subfamily C member 5)
- P4HTM (prolyl 4-hydroxylase, transmembrane)
- SATB1 (SATB homeobox 1)
- LCN2 (lipocalin 2)
- MSRA (methionine sulfoxide reductase A)
- PPARG (peroxisome proliferator activated receptor gamma)
- EGF (epidermal growth factor)
- RPL39L (ribosomal protein L39 like)
- TIAM1 (TIAM Rac1 associated GEF 1)
- CYCS (cytochrome c, somatic)
- DNAJB2 (DnaJ heat shock protein family (Hsp40) member B2)
- KCNK1 (potassium two pore domain channel subfamily K member 1)
- ABHD6 (abhydrolase domain containing 6, acylglycerol lipase)
- FZD7 (frizzled class receptor 7)
- HLA-DRA (major histocompatibility complex, class II, DR alpha)
- GNAI1 (G protein subunit alpha i1)
- HLA-DMA (major histocompatibility complex, class II, DM alpha)
- GSTZ1 (glutathione S-transferase zeta 1)
- IKBKE (inhibitor of nuclear factor kappa B kinase subunit epsilon)
- TAC4 (tachykinin precursor 4)
- SLC25A13 (solute carrier family 25 member 13)
- MAMLD1 (mastermind like domain containing 1)
- PLSCR1 (phospholipid scramblase 1)
- CCNF (cyclin F)
- OXCT1 (3-oxoacid CoA-transferase 1)
- INSIG1 (insulin induced gene 1)
- JADE2 (jade family PHD finger 2)
- POLE2 (DNA polymerase epsilon 2, accessory subunit)
- LRP10 (LDL receptor related protein 10)
- MCCC2 (methylcrotonyl-CoA carboxylase subunit 2)
- KLHL9 (kelch like family member 9)
- CSK (C-terminal Src kinase)
- RFNG (RFNG O-fucosylpeptide 3-beta-N-acetylglucosaminyltransferase)
- BTK (Bruton tyrosine kinase)
- PLBD1 (phospholipase B domain containing 1)
- HDAC1 (histone deacetylase 1)
- ALG12 (ALG12 alpha-1,6-mannosyltransferase)
- ETS1 (ETS proto-oncogene 1, transcription factor)
- ACY1 (aminoacylase 1)
- EDN1 (endothelin 1)
- ATP1A4 (ATPase Na+/K+ transporting subunit alpha 4)
- VPS28 (VPS28 subunit of ESCRT-I)
- PLPP6 (phospholipid phosphatase 6)
- CTSB (cathepsin B)
- PTGS2 (prostaglandin-endoperoxide synthase 2)
- ASL (argininosuccinate lyase)
- NUSAP1 (nucleolar and spindle associated protein 1)

Decreased expression (80):
DHRS7, CAB39, FBXL12, CDC20, IARS2, RBM34, LDHD, LAP3, NT5DC2, TEX10, ZNF586, FCHO1, HMGCS1, TLR4, EIF5, RGS2, STX4, NVL, FUT1, PPP1R14B, RPS5, ATP6V1D, GNAS, RPP40, TGFB3,
CCP110, SOAT2, FOS, NR2C2, TENT4A, MARF1, FLT4, AIDA, FIS1, ABCB1, GRN, RFX4, TBC1D22B, ATG16L1, FAT1, AHSP, TLCD3A, LOC124907090, H2BC3, CWH43, FKBPL, DUSP21, H2BC11, PPM1A, PPOX,
POU3F2, RHD, ANKRD40CL, WRNIP1, TMEM41B, PRSS16, CUX2, ZMYM6, ASCL1, CAPN5, USP27X, GRIA3, ALAS2, MS4A2, HOXC4, GYPE, KPNA5, AP4E1, KRT85, CTSZ, DGKE, KIF26B, MACF1, AGO4, MXD1,
EPB42, DLL3, NFIX, ZNF155, SLC4A1AP
